Gene set: Bptf KO mouse GSE48123 sample 2328
Species: Mus musculus
Database: Enrichr library Gene Perturbations from GEO
Study: GSE48123
Set type: genes differentially expressed after knockdown, knockout, mutation or overexpression of the named gene
Resource: http://www.ncbi.nlm.nih.gov/geo/

Up-regulated or higher (301):
Smpd1 Cox4i1 Cox6a1 Fxyd6 Nedd9 H3f3b Psmc2 Hint1 Nars1 Rps3 Ndufa6 Sdf2 Capns1 Tmem147 Atp6v1e1 Prkacb Ppic Psma4 Dctn3 Csrp1 Lsm8 Snx2 Cdc42ep3 Mrpl33 Tmem242
Slc39a6 Ndufa2 Gpx8 Degs1 Cdk5rap3 Cfl1 Timm8b Trappc1 Pfdn5 Hspa2 Atp5mc3 Anxa1 Des Srp14 Mrps12 Cdkn2b Dpp7 Ndufv2 Psma2 Nppb Iscu Eif2s3x H2bc11 Gsto1 Crlf1
Csrp2 Vma12 Fkbp9 Uqcr10 Cct8 Psenen Cited2 Nnmt Snx24 Sec11a Thoc7 Cox6c Gas6 Acta2 Stx7 Chchd1 Timp3 Smdt1 Anapc16 Rpl41 Arpc3 Cst3 Tsc22d2 Hoxc6 Dynll1
Nme1 Ufc1 Hacd3 Bicd2 Mcrip1 Ndufa13 Atf5 Ndufa1 Adipor1 Tpm1 Cox14 Prdx1 Psmb7 Rps4x Dlk1 Psmd13 Pmp22 Tagln2 Arln Psmd4 Rbx1 Rab15 Tuba1a Ndufs7 Bgn
Polr2l Serpinb6a Tbca Pomp Atp6v0b Serf2 Eno1 App Timp1 Sprr2k Zwint Pfdn2 Hoxa5 Mien1 Sem1 Loxl1 Rtl8a Fabp3 Nox4 Psmb4 Uqcrc2 Atp6v0e Lce1f Nrp1 Urod
Ndufa7 Tmem109 Dbi H2ac19 Rpl9 Elob Emp3 Prdx2 Sparc Atp5if1 H4c8 Prnp Atraid Atp6v1d H3c13 Moxd1 Mgp Cryab Rps29 Ddit3 Cuta Dazap2 Fhl1 Litaf Lyz1
Ndufc1 Spcs1 Prcp Phlda3 Polr2g H1f2 Uqcc2 Hspb8 Colgalt1 Actg2 Lamtor4 Leprotl1 Ubb Rps19 Rpl27 Oxct1 H4c1 B3GNT1 Ift20 Myl6 Higd2a Tmem126a Ost4 Ubb-ps Cstb
Ginm1 Nptn Akr1a1 Rgs10 Atp5po Lgals3 Atp1b3 Pcolce Crip2 Rps7 Col8a1 Mbnl1 Lamp1 Phf5a Vps29 Atp5mg Aif1l Phgdh Chac1 Dusp1 Psma7 H2bc6 Wbp2 Ubl5 Rps11
Sif1 Glipr1 Tcaf2 Tpm2 Pex39 Snrpd2 Gm6988 BC031181 Grn Mtres1 Rps8 Rpl23 Ecm1 Erp29 Gabarapl1 Rpl34 Acot13 Plgrkt Psap Mmgt2 Dynlrb1 Ccn4 Tceal8 Mocs2 Syde1
Vps28 Adprh F2r Slc35e3 Mylk H2bc4 Inhba Rps27a Bex3 Rps16 Akap12 Uqcrh Ndufb6 Tmem256 Col4a1 Ssr4 Etfb Ppia Lamp2 Npc2 Npm1 Mrps33 H2bc9 Psmb2 Niban2
Dad1 A730054J21Rik Emc4 Snx18 Lipa Tceal9 Nedd8 Sqstm1 Tagln Sec61g Btf3 Tsc22d1 Cox6b1 Arf3 Mbnl2 Mfge8 Stbd1 Tax1bp3 Cops9 Pkia Zfas1 Fzd7 Crct1 Smim14 Nupr1
S100a11 Atp6ap1 Gabarap Clic4 Cyb5r3 Rps6 1110038B12Rik Fn1 Trappc4 Nbdy Atp5f1b Pdrg1 S100a10 Hypk H2bc7 Zc2hc1a Atox1 Mcts1 Cox17 Atp5mj Laptm4a Brk1 Mfap5 Col4a2 Cd151
Loricrin

Down-regulated or lower (299):
Egr1, Lgals1, Rpl36al, Trim28, Gm6548, Supt6, H2az1, Ckb, Pgs1, Rab32, Srm, Ext1, Ldha, Tpm4, Col1a2, Nomo1, Srsf2, Pdlim7, Wbp1l, Nudt4, Hmgn3, Tuba1b, Copz2, Rpl28, Shc1,
Cdkn1c, Tubb6, Ifitm3, Anxa6, Tnfaip1, H2ac13, Cdc42bpb, Sh3bgrl3, Vegfb, Ilk, Rpl3, Ldb1, Glg1, Fads1, Cd248, Ccl7, Phlda1, Actn4, Septin11, Calm3, Hspa8, Ryk, Eif3f, Fkbp1a, Xbp1,
Gnb2, Pcyox1, Anxa3, Dstn, Hnrnpl, Ubap2, Plpp2, Nme4, Tubb5, Ssrp1, Itga11, Atp1a1, Wdr6, B2m, Mmp14, Acta1, Igf2bp2, Cenpt, Spcs3, Cdv3, Gng10, P3h3, Serpinf1, Vcl, Triobp,
Siva1, H2ac7, Spp1, Ccnd2, Zfp36l1, Hnrnpab, Eif4h, Krtcap2, Pdpn, Fkbp4, Eif3l, Gorasp2, Cyb5b, Clptm1l, Mtch1, Cenpa, Plekho2, Rnpepl1, Cct4, Prr13, Wdr1, Cd81, Lrrc15, Elovl5, Glipr2,
Mif, Thy1, Ephx1, Hnrnph1, Errfi1, Gpx1, Phactr4, Zmat3, Hnrnpm, Cdr2, Palld, Sav1, mt-Nd1, H2ac10, Alyref, Pabpn1, Uck2, Ifitm2, Cyth3, Armcx2, Rusc2, Cavin2, Bscl2, Trir, Fez2,
Ctsb, Appbp2, Slc25a5, Mapre1, Ybx1, Lrrc41, Scarf2, Maged2, Lmo4, Pgp, Cbfb, Odc1, Eef2, Rps2, Tmem200b, Grina, Rps27l, 2310022B05Rik, Cmas, Mxra8, Actn1, Dnajb1, Arpc5, Lurap1l, Wwc2,
H2ac12, Twist2, Anxa5, Tmbim6, Rpl18, Gsn, Sec13, Kdm1a, Fez1, Cdkn1a, Vkorc1, Jpt1, Hspd1, Itm2b, Lrp10, Thbs1, Col1a1, Gpc1, Selenon, Hdgf, Gm12816, Psme3, Tmsb10, Caprin1, Uba6,
Nt5dc2, Prc1, Eif4g1, Nmt1, Cttnbp2nl, Slc25a3, Mrpl17, mt-Cytb, Pdia3, Mmp2, Map2k3, Eif3g, Hmgn1, Ccnd1, Hsp90b1, Sgk1, Axl, 2310033F14Rik, Ndn, Rpl10a, Hmgn2, Gars1, Nrep, P4hb, Ywhaz,
Pdlim1, Zyx, Klhdc2, Dnttip1, Ccnd3, Magee1, Il1rl1, Ccn2, Ppa1, Rpl27a, Aprt, Crtap, Arpc2, Stip1, HIST1H2AP, Capn2, Rnf44, Gde1, Gnai2, Ccng1, Mlf2, Rps5, Tmem184b, Ppp1ca, Pfn1,
Stt3b, Col6a1, 1810055G02Rik, Tpst1, Lsm4, Rpl12, Vcp, Pdgfa, Senp3, Itga5, Arhgdib, Rplp1, mt-Nd4, Cct6a, Eif5, Igfbp5, Abhd17a, Atxn2, Rps12, Hsp90ab1, Rab5c, Csnk1e, Adnp, Smtn, Maged1,
Fblim1, Dlg5, Acly, Fkbp11, Col16a1, Lmna, Pcbp1, Ndufa10, G3bp1, Tpbg, Ubg, Uba52, Hmga1, Bag1, Srsf9, Npm3-ps1, Mdm2, Dmpk, Nckap1, Col5a1, Adgra3, Hp1bp3, Emp1, Selenoh, Gja1, Carhsp1,
Rplp2, Timp2, Rn18s, Igf2, Hspa9, Ddah1, Gspt1, Uba1, Eef1g, Pabpc4, Eef1a1, Tead2, Serinc1, Psmd1, H2ac15, Sf3b2, Dynlt3, Ddx54, H19, H2ac20, Amotl1, Eif3i, Rnf187
